Organism: Homo sapiens
Source: Enrichr library LINCS L1000 Chem Pert Consensus Sigs
Set type: genes differentially expressed after treatment with a drug or compound
Resource: https://maayanlab.cloud/sigcom-lincs/#/Download

Up-regulated or higher (248):
ABHD17A, ABHD17B, ACADM, ACSBG1, ADAM10, ADAP2, ADM, AGPAT5, AIM2, ALG6, ALOX5, ANO3, ANOS1, APOLD1, ARF3, ARHGAP32, ARMCX3, ARMCX6, ARPP19, ARPP21, ATP5F1D, ATP6AP2, AUTS2, B4GALT6, BAALC,
BCR, BMP2, BMP7, CA12, CA2, CALR, CASP2, CCDC86, CCNB1, CD81, CD9, CDC20, CDC42SE1, CENPM, CHMP2B, CLDND1, CNPY3, COG2, COXFA4L2, CPB1, CPS1, CSPG5, CST4, CTNNB1, CTSB,
CTSW, CXCL13, CXCL14, CYB5R2, CYFIP1, DDX11, DDX47, DHFR, DLD, EEF1A2, EHD3, EIF5A, ELP1, ENO2, ENTPD3, ENTPD4, ERBB4, ETNPPL, F12, FAM13A, FASTKD5, FIS1, FOXD1, FOXG1, GAD1,
GAL, GATA3, GCH1, GEM, GJA1, GLA, GLUL, GPR88, HEBP1, HILPDA, HMGB3, HMGCS2, HMMR, HNRNPH1, HNRNPL, IDH3A, IKBKE, IL1RN, INSR, KANK1, KBTBD11, KCNN2, KDM5D, KHDRBS3, KIAA0930,
KIF20A, KRAS, KRT17, LEF1, LYST, MAP7, MAPT, MEA1, MELK, MINDY1, MKNK1, MLF2, MME, MMP12, MMP9, MOCOS, MPO, MPPED2, MRPL3, MRPS2, MSRA, MSRB2, MXRA5, NAMPT, NAT1,
NDEL1, NDUFA5, NEK2, NKX3-1, NMB, NOL3, NR1H2, NRIP3, NRN1, NT5DC2, NUDT2, OGDH, OMG, OPHN1, PAEP, PCLAF, PCP4, PCTP, PDE4B, PDP1, PFKFB3, PGAM1, PGGHG, PHLPP1, PIGK,
PIN1, PIP, PKIG, PLCB3, PLEKHJ1, PLK2, PMP2, POMGNT1, PON2, PPP1CC, PRC1, PRDX2, PRPF19, PSD3, PTGS2, R3HDM4, RAB25, RAB38, RAB40B, RAB6B, RCAN1, RELB, RETREG1, RFC5, RIMS3,
RNASE2, RNASE3, RNF128, RRP7A, SCD5, SCGB2A2, SCO2, SEC14L2, SERPINB6, SERPINB9, SERPINI1, SFXN1, SGPL1, SH3GL3, SIGLEC15, SLC14A1, SLC1A3, SLC25A14, SLC2A5, SLC39A14, SLC39A6, SLC6A8, SLC7A5, SNRNP25, SOD2,
SORBS3, SPOCK1, SPRR1B, SQOR, SSX2IP, ST3GAL5, ST6GALNAC2, STC2, STIMATE, STK26, STRAP, STUB1, SULT1B1, SUV39H1, SV2A, TAC1, TAGLN2, TBC1D9, TBX3, TBXA2R, TCTN2, TFF1, THOC7, TIMM17A, TIMM8A,
TIMP3, TLE5, TLK2, TM2D3, TMEM14A, TMEM158, TMEM9B, TNFAIP6, TNFRSF10B, TOMM22, TOP2A, TPD52L1, TSC22D2, TSEN2, TSPAN13, TUBB4A, UBE2E1, UBQLN2, UGT2B28, VCAM1, VEGFA, WASF1, ZBTB18

Down-regulated or lower (247):
A2M, ABCA8, ABCC4, ACP5, ACSL4, ACTA2, ACTG2, ADGRF5, ADGRG2, ADH1B, AGR2, AGTR1, AKR1B10, AKR1C1, AKR1C2, AKR1C3, ALDH1A1, ALDH3A1, AMIGO2, ANK2, ANPEP, ANXA1, ANXA4, AOC3, AOX1,
APOD, AQP1, ASRGL1, ATIC, ATP5PD, BTG1, C2, C3, C4BPA, C7, CAVIN1, CAVIN2, CCN2, CD22, CD48, CD52, CDH11, CDH5, CDKN1A, CES1, CFB, CFI, CHRDL1, CLDN3, CLEC3B,
COL14A1, COL16A1, COL4A2, COLEC11, COX6B1, CPA3, CPM, CRISP3, CRISPLD2, CTSC, CTSD, CXCL12, CYP1B1, CYP4B1, DAPK1, DCN, DDR2, DEFB1, DHCR24, DHRS2, DLK1, DMBT1, DOCK10, DPP4, DPYSL2,
EDNRA, ENG, EPAS1, EPCAM, ESD, ESYT1, FABP1, FABP4, FAT4, FBXL12, FCGBP, FCGR2B, FEZ1, FHOD3, FILIP1L, FLNA, FLRT2, FN1, FOLR1, FOXL2, FST, GALC, GASK1B, GCNT3, GDF15,
GIMAP6, GNG11, GPX3, GREB1, GSE1, HERPUD1, HMGCS1, HMOX1, HSD17B11, HSPA1A, HSPA8, HSPG2, HTATIP2, IFI27, IFI44, IFI44L, IGF1, IGFBP4, IL13RA2, IL1R1, INAVA, ITIH5, ITM2A, JAK1, KCNK3,
KMT2B, KRT18, KYNU, LAMA2, LAMP1, LAPTM4B, LCN2, LGALS1, LPAR6, LYVE1, LYZ, MALL, MAOB, MCAM, MCOLN1, MDK, MECOM, MEOX1, MGAM, MGLL, MGP, MSH2, MUC13, MYCN, MYH11,
NANS, NCALD, NEFH, NEU1, NFASC, NFATC3, NPEPL1, NR2F2, NRCAM, NRP1, NT5E, NUP85, OBSL1, ODC1, OGN, PALMD, PAPSS2, PCDH9, PCNA, PCOLCE2, PCSK5, PDGFC, PDGFRA, PDZD2, PDZK1IP1,
PDZRN3, PEG3, PEPD, PKP2, PLA1A, PLXNB2, PNMA1, PNOC, POLR2I, PPP1R16B, PROM1, PRUNE2, PSIP1, PSMD8, PTGIS, PTPRC, PTPRN2, RAMP1, RASSF2, RBMS1, RBP1, RBP4, RHOBTB1, RNASE1, RNASE6,
RPN2, RRBP1, SCD, SCGB1A1, SCGB2A1, SEC14L1, SEMA3C, SFRP4, SLAMF7, SLC18A2, SLC39A8, SLPI, SORBS2, SPARCL1, SQLE, SRGN, SRPX, STAR, SUSD6, SYNPO, TACSTD2, TBCB, TCF21, TFPI, TGFBR2,
TGM2, TM4SF1, TMC5, TMEM147, TMEM230, TNS1, TNXB, TPPP3, TPSAB1, TPSB2, TSPAN8, TSPYL5, TTC28, TXN, UCHL1, UFM1, VIM, VWF, WIPI1, WNT5A, YKT6, ZNF586

Set: Asiaticoside
